# SSTR2

Organism: Homo sapiens
Source: Harmonizome dataset CM4AI KOLF21J CRISPRi Gene Perturbation Atlas
Set type: gene perturbation
Association: gene-gene perturbation associations by differential expression of gene A following perturbation of gene B
Measurement: gene expression by RNA-seq

somatostatin receptor 2. Somatostatin acts at many sites to inhibit the release of many hormones and other secretory proteins. The biologic effects of somatostatin are probably mediated by a family of G protein-coupled receptors that are expressed in a tissue-specific manner. SSTR2 is a member of the superfamily of receptors having seven transmembrane segments and is expressed in highest levels in cerebrum and kidney. [provided by RefSeq, Jul 2008] (NCBI Entrez Gene Database, 6752)

Increased expression (212):
CCDC116, IGFL3, OR8A1, CX3CL1, PCDHB1, HES5, OR10A2, ADTRP, CCL5, CSTL1, KCNJ9, ACTG2, XAF1, FAM90A26, HMGCLL1, RNF17, RAD23A, INHBC, USP26, CHRND, OR52H1, CTRL, ADGRE3, DSG3, PAX7,
TBATA, MPL, ATP1A1, OVCH1, GYS2, ABCA4, CHRNA10, GAD2, NWD2, TMEM132C, MISP, TRAF3IP2, SLC15A5, FAM90A1, GFAP, OLIG3, GPR26, TAL2, ARSF, UNC45B, PTGER1, RPL3L, FAM9B, USH1G, LRTM3,
CARS1, SEPTIN14, C3AR1, MCHR2, DPY19L2, ACER1, POM121L2, SRGN, FMO2, PAPOLB, ALPG, CCN3, SPATA31G1, LRRC8C-DT, GLYATL1B, MAJIN, MEIOSIN, TEX46, TAFA3, GK3, CPHXL2, MYOCOS, CYLC1, PROC, AWAT1,
GGACT, LIX1, EDAR, PTGDR2, PPP2R5B, ATP13A5, ELAVL4, ERAS, SPDYE6, MIA, TBX3, RAB36, GATA2, DLK1, ROPN1, GDF9, VCX3A, MTMR11, SBSN, CCR9, PRRT1, HBA2, CGRRF1, CPA2, MAB21L2,
CYS1, CAGE1, C22orf42, PCDHGA3, EVPLL, LOC102723971, P2RX1, IL21R, HSPA1L, ENDOU, TMEM132D, ZNF132, SEH1L, EXTL1, TNR, BTNL2, CXCR5, CTAGE9, ZFP92, TTC16, DCT, MYLK2, LGALS14, RNF175, SLC18A1,
GJC2, GOLGA8T, PHOX2A, ART1, QRFP, SH2D1A, ASTL, LENEP, GRIN1, CHIT1, ABCB1, ITGB7, VAV1, DLX2, NR5A1, UFSP1, DNAH2, OXER1, CLNK, ANGPTL5, TRAF3IP3, PF4V1, GREM1, RNF145, THEM6,
SLC28A1, ICAM4, MS4A12, LEP, FGF9, KRTAP12-2, EBI3, FXYD2, WFDC11, NFE2, ISLR2, DCST1, CD8B, RABL3, DBX2, CSPP1, ABCA10, CHRFAM7A, C9orf50, OR6C75, PYCARD, DHRS9, ARB2A, GOLGA8A, TERF2IP,
POU2F3, NAGS, PCDHA6, TSPYL4, CCDC83, NDN, ACTN1, PRPH2, SYCP3, LRRC14, ZNF800, KANK2, KIF23, PCDHA12, PKP4, RAB6B, CTBP1, RASA2, NUDT11, NRK, ANO5, PPCS, ABRACL, NOB1, FBH1,
VSIG10L, RBFA, ACP6, RANBP10, CERT1, KDSR, NCOA4, MSL2, SLC35F2, PEX19, AAR2, MSRB2

Decreased expression (83):
IGSF1 NEIL1 TCP1 WDR31 IKZF3 FPGS KIAA2013 SLIT2 BOLL ACHE C10orf143 KIAA0513 CFAP100 KLRD1 CD276 IPMK ANKS6 MTX2 EMD ARAP2 SIGLEC10 KLF10 PSTPIP2 STRADA S100A10
UPF3A DHX35 DNAJA1 CYP2R1 ATP5F1B RAB27A PAGR1 HIGD2A HID1 LAMTOR5 GIT1 LIFR BTN1A1 MSX2 C1QTNF12 RASSF10 LDAF1 TMPRSS11E LTC4S NSG2 APOBEC3G UNC93A FAM43B BNC1 GPAT3
SCNN1G ZBED6 P2RX3 B3GNT9 EMILIN1 CPB2 KLK5 PLEKHF2 MOGAT3 IP6K3 NRROS SFTPD PTGER3 RAB23 NWD1 KDELR2 CSNK2A2 ZNF776 MAN1A2 DIP2B EFCAB13 TM4SF18 HNF4G SERTAD3 BRCA1
LIN28A RAD50 TSSK6 ZNF750 SIRT6 GLT8D1 MLF2 CHST14
